Organism: Homo sapiens
Source: Harmonizome dataset LINCS L1000 CMAP CRISPR Knockout Consensus Signatures
Set type: gene perturbation
Association: gene-gene associations by differential expression of gene A following perturbation of gene B
Measurement: gene expression by L1000 assay

Increased expression (250):
IFI27, CXCL8, ANXA1, TNFSF10, IFIT1, ROBO1, FCGBP, EIF5A, ATF3, IFIT3, CRABP1, IFI6, DEFB1, TUBB2A, PEG3, HSPB1, MME, HSPA1A, SERPINA1, HSPA2, HSPD1, RGS4, CHP1, OAS2, RGCC,
ISG20, HSD11B2, GABRP, TOX, OPHN1, CNTN1, EDN3, MAB21L2, LAMP3, RSAD2, IFI16, IKBKE, LGALS3BP, MYO1C, FABP5, CLTB, IFI44, ADM, MARCKS, GBP2, SLC5A6, CD74, SERPINB2, MX1, CX3CL1,
SPRR3, BAMBI, RNF167, OAS1, HSPH1, EIF2S3, RBMS1, SCD5, ISG15, CFI, GNA13, MMP12, IFI44L, IFITM1, PRNP, DAXX, RNASET2, SLC2A3, KLK10, TPBG, MVP, SGK1, MDK, OXTR, PI3,
TFRC, MMP3, COG7, PADI2, SFRP1, A2M, S100A7, RBM34, CLDN8, MT1X, MUC16, HERC6, PITX3, SERPINA5, CXCL1, LY96, SLC35G2, MAFF, SNCAIP, HSP90AA1, PFKFB3, TRIM22, AOC1, BTG3, MT2A,
SSR3, KRT23, MTUS1, TMEM140, IL1B, CAST, BEX4, XIC, F3, NES, LSM5, PODXL, TCTN2, PLAT, MBOAT7, CCNG1, AKAP12, GYPC, HERC5, SPATS2L, MMP1, RTP4, LRRN3, GAB2, TUBB2B,
OASL, MUC2, C3AR1, RIGI, CLEC2B, HEY1, TRIM29, XAF1, RGS5, NOLC1, ATP6V1H, ABLIM1, AIM2, GRB7, RTCA, LRRFIP1, TMEM176A, SPINK4, PEBP1, HTRA1, DOK5, CD53, OXA1L, ARID5B, MMD,
CLCA1, PMAIP1, MMP10, LEFTY1, PTPRO, RIPK2, WARS1, ID3, CA4, LGALS9, THBS1, PLAUR, MICB, ABCG2, MT1HL1, MT1G, TNFAIP3, DRC9, MX2, ASS1, PRKAR2B, LYN, SP110, SAMD9, LEPROT,
PIGR, MRPL19, KCNJ2, ACLY, FNDC3B, PDE4B, DNAJC6, ASAP1, FAM107A, STOM, ZYX, IFIT2, CEACAM7, STC1, FKBP5, SLC12A2, CAMK2N1, HSP90AB1, KLF6, MT1E, MEN1, ERP44, LXN, PDZK1IP1, TIMM22,
CXCL2, HTR2B, TSPAN3, CHST11, CRABP2, ZG16, BCL2A1, SAT1, EIF2AK2, GRAMD2B, AK4, REEP5, C1QBP, ATP10B, HSPA8, C3, GALNT6, SATB2, MS4A12, FAM171A1, BCAT1, TREM1, FGF1, CTSC, ETHE1,
KLF7, EXOC5, CA2, NEDD9, EMP1, NIBAN1, OAS3, OPTN, AGPS, MAFB, MAGEA3, MT1H, ACTA2, NPHS2, PTPN1, SP100, CEACAM1, COL6A1, RCAN1, MYOF, KHDRBS3, LAIR1, ALCAM, TRANK1, ALOX5AP

Decreased expression (248):
MAP7 NFATC3 RPS4Y1 TMSB15A ADO DCLK1 HOPX CCL19 REEP1 MSMB GPX3 CPB1 SLC1A1 PCP4 KCNE4 S100P APMAP CYP1B1 DEGS1 LTF PHACTR2 COL4A3 AZGP1 RXRA PPP1R3C
ARHGAP29 DNAJA3 AKT1 GRB14 GSTT1 ANXA10 ERBB3 TSPAN13 BAD TPD52L1 RAPSN PRKCZ PDLIM5 NOTCH2NLA AHR TPSAB1 MIOS SLC37A4 TACSTD2 VCAM1 PSD3 SEPTIN10 IMPA2 TXNIP SERPINE2
ZBTB18 HAUS3 APOD FOXA1 FUCA1 HS3ST1 QPCT S100A4 KAZN NOTCH2 TSPAN12 AGR2 CDS1 ELN PROM1 MB CKM TBC1D9 GSTA1 SCAF4 DVL1 CCDC92 MAGEB2 LEPR DBF4
AKAP8 LGR4 ACSL1 APLP2 KDM5D THAP12 SLC39A6 EIF3B HSD17B2 AKR1C3 EXPH5 CYP2A6 GLB1L2 ENO3 CPS1 NNMT TFF1 ZNF468 MYO5C PTPN13 FGFR3 USP7 TNNI2 SFN PRC1
PPP3CA ZNF329 RDH11 TRAPPC3 KCNS3 NXN AKR1C1 CYB5A PLAAT1 ACTC1 BNIP3 CAMKK2 RAP1GAP2 TOX3 AKAP7 SC5D ATP8A1 CXCL9 P4HB TDO2 EML3 DPT CNPY3 TMEM134 PERP
BANK1 ME1 INPP5A NADK STK26 CA3 IKZF1 COMP ALDH3A2 TTN EFNB2 PPL MLPH TIMP3 CEP76 TRAPPC4 ABCB6 SLC44A4 ATMIN FBXO5 SIDT2 CRIP2 TM7SF2 MATCAP2 CD1E
SKIC2 RBM47 CHI3L1 SFTPB LMNB2 CLGN NAXD PDGFC ELF2 ESRP2 TFAM ALDH3A1 POLR2L LRP5 DDAH1 PTP4A2 EDRF1 TARDBP MYBL1 POMZP3 AKR1C2 BMI1 RAB25 PTP4A3 TMEM158
CRISP3 CTSK ABCC3 ZNF226 CYP2C8 LSR PLA2G12A PPIE H2BC12 FASN ARHGEF10 RUFY3 GPSM2 PAXIP1 ACTA1 NPM3 CALML5 EHBP1L1 RPA1 FBXO3 MAP3K5 AKR7A2 KLHL41 UGCG E2F8
PIEZO1 TIMP1 LRFN4 DNAJB14 DHCR7 TFF3 MEF2C RAB40B TOP2A CYP2B6 CLDN4 LTBP2 SLC3A1 MANSC1 FOXM1 ANKRD10 RAD51AP1 HMGN5 ACADVL CTBP2 DES COQ8A SPOCK1 NMU PPM1B
CR2 VAMP1 AMD1 AMH MYOT VPS13A GNG10 FGFR1 NELFB NAPA ELOVL6 KIF5B HOXC6 FBXO11 DGKZ AKR1B1 TACC3 SLC33A1 NOVA1 KANSL2 IL18 MMP2 BCAT2

Set: FLT3
fms-related tyrosine kinase 3. This gene encodes a class III receptor tyrosine kinase that regulates hematopoiesis. This receptor is activated by binding of the fms-related tyrosine kinase 3 ligand to the extracellular domain, which induces homodimer formation in the plasma membrane leading to autophosphorylation of the receptor. The activated receptor kinase subsequently phosphorylates and activates multiple cytoplasmic effector molecules in pathways involved in apoptosis, proliferation, and differentiation of hematopoietic cells in bone marrow. Mutations that result in the constitutive activation of this receptor result in acute myeloid leukemia and acute lymphoblastic leukemia. [provided by RefSeq, Jan 2015] (NCBI Entrez Gene Database, 2322)
Link: https://ncbi.nlm.nih.gov/gene/2322
